LJP006 MDAMB231 3H-NVP-TAE684-3.33
Homo sapiens, Enrichr library LINCS L1000 Chem Pert

Set type: genes differentially expressed after treatment with a drug or compound
Resource: https://clue.io/

Up-regulated or higher (30):
- ASRGL1 (asparaginase and isoaspartyl peptidase 1)
- CDKN1A (cyclin dependent kinase inhibitor 1A)
- DDIT4 (DNA damage inducible transcript 4)
- DUSP4 (dual specificity phosphatase 4)
- EGFL6 (EGF like domain multiple 6)
- FABP5 (fatty acid binding protein 5)
- FBXL14 (F-box and leucine rich repeat protein 14)
- GAS1 (growth arrest specific 1)
- HBB (hemoglobin subunit beta)
- HERPUD1 (homocysteine inducible ER protein with ubiquitin like domain 1)
- IGFBP2 (insulin like growth factor binding protein 2)
- IGFBP5 (insulin like growth factor binding protein 5)
- KCNJ2 (potassium inwardly rectifying channel subfamily J member 2)
- LAMP5 (lysosome associated membrane protein 5)
- LYZ (lysozyme)
- MTSS1 (MTSS I-BAR domain containing 1)
- MUC4 (mucin 4, cell surface associated)
- MX2 (MX dynamin like GTPase 2)
- NFIL3 (nuclear factor, interleukin 3 regulated)
- NFKBIA (NFKB inhibitor alpha)
- NR2F2 (nuclear receptor subfamily 2 group F member 2)
- PTGES (prostaglandin E synthase)
- RARRES1 (retinoic acid receptor responder 1)
- ROBO1 (roundabout guidance receptor 1)
- S100A10 (S100 calcium binding protein A10)
- TGFBR3 (transforming growth factor beta receptor 3)
- TMSB15A (thymosin beta 15A)
- TOB1 (transducer of ERBB2, 1)
- TSC22D3 (TSC22 domain family member 3)
- UBQLN2 (ubiquilin 2)

Down-regulated or lower (25):
F3, APOE, AK4, MET, MYH10, MICAL2, JUN, ATP6V1D, GAL, FOSL1, CDK5R1, PCSK1N, AGT, RHOB, ACSM3, EREG, HP, PTGS2, CCN1, MYC, ADRB2, EEF1A2, DKK1, SSBP2, SLPI
